Organism: Mus musculus
Source: Enrichr library TF Perturbations Followed by Expression
Set type: genes differentially expressed after knockdown, knockout, mutation or overexpression of the named gene
Resource: http://www.ncbi.nlm.nih.gov/geo/

Up-regulated or higher (211):
Ccl19 Hoxa5 Clns1a Slc25a5 Tamalin Nupr1 Hsp90b1 Pou3f3 Kif2c Tysnd1 Lars2 Matk Sh3bp2 Ankrd11 Arhgap45 Rbm42 Cd27 Rpl23 Psen2 Ephx2 Cnpy3 Gxylt1 Rack1 Map3k5 Zc3h18
Eif3k Rps11 Nxn Thap11 Rpl18a Hcst Elane Rps7 H2ax Mmp8 Dph5 Ubl5 Teddm1a Polr2b Anxa1 Ifitm1 Pfn1 Jtb Csf2ra Lzic Slc15a4 Swi5 Ecel1 Krtap6-3 Rps9
Arhgdib Cwc15 C12ORF57 Rai2 Tekt5 Rps3 Oxtr Cpxm1 Ppp1r12c Cd63 Stmn1 Sod2 Hexa Taco1 H2az1 Uvrag Klhl26 Rpl37 Galnt12 Ndufb9 Ndufa5 Pomp Pld4 Llph Rhog
Ddx55 Rpl30 Txnl4a Hirip3 Ptprk Wdr1 Rnasek Ssrp1 Rpl35 Ankrd13a Myl12b Lman2l Coprs Krt83 Rpl13a Tmsb4x Rpl18 Ift43 Chchd1 Rps17 Mcfd2 Mrps16 Rpl15 Cdc42bpg Traip
Pigt Col1a1 Krtap19-1 Ide Ubxn6 Rpl41 Sec61a1 Agpat2 Spry1 Ring1 Tent5a Tnnt1 Alg2 Cd81 Cog6 Apoe Gimap6 Fgd5 Ctdspl Tmem176b Ltf Actb Pigq Olfml2b Klk8
Neat1 Guca2a Clec3b Cdc42ep3 Csnk2b Lamtor2 Ift20 Fdx2 Rps16 Rpl12 Itgb3 Scap Calml4 Hp Cnbp Nit2 Hdhd3 Nfkbia Psmd11 Ifitm3 Antkmt Map1lc3b Fam171a2 Phrf1 Kif23
Junb Rasal3 Jmjd6 Ccdc148 Slc39a13 Lyl1 Pigz Ppp1r11 Apex1 Ppie Klrd1 Krtap21-1 Tyk2 Man1b1 Dut Enox1 F11r Neu1 Mrpl36 Uqcrh Mpo Pprc1 Hsd17b10 Mcts1 Krt86
Ypel3 Ptprz1 Hmg20b Pkm Baz2b Gatad2a Rpl32 Mrpl12 Rps18 Mkrn1 Fgl1 Birc5 Rpl17 Krtap6-1 Pglyrp2 Mdh2 Cldn5 Pfdn6 Gdi2 Rpl36al Rpl36a Sorl1 Krt13 Tfr2 Rpl9 Gpr63
Rhoh Gimap4 Mrgbp Fads2 Sumo1 Sqle Ndufb6 Samd10 Pink1 Exo5

Down-regulated or lower (292):
Acsl5, Adcy6, Adgra3, Ak2, Akap8l, Aldh1a1, Aldh2, Aldoa, Alox5ap, Amy1, Angptl6, Arf1, Arhgap9, Arl6ip5, Armc5, Arpc1b, Asf1b, Atg9b, Atp5f1e, Atp6v0e, Aup1, Banf1, Bcdin3d, Bcl3, Bex4,
Bloc1s3, Bst2, C1qtnf12, C1rl, Camp, Capzb, Casp8, Ccl2, Ccz1, Cd2bp2, Cd74, Cdk18, Cdt1, Celf4, Cep250, Cfp, Cgrrf1, Champ1, Chtf18, Cited1, Cldn15, Clec2d, Clic1, Cmklr1, Cmtm7,
Coa8, Coro1b, Cox6a1, Cox7b, Crnkl1, Csrp1, Cstf2, Ctcf, Ctdnep1, Ctdsp1, Ctsg, Ctsz, Cxxc1, Dctn2, Dctn6, Ddx6, Dnajc8, Dpp7, Drosha, Eaf2, Echdc2, Eef1a1, Efl1, Eif3f, Emilin1,
Eml2, Etv5, Exoc8, Fam167a, Fam50a, Fcgrt, Fkbp8, Foxj2, Frs3, Fscn3, Fxyd5, Gas5, Gata3, Gatb, Rgs16, Gipc1, Gipc3, Glud1, Gng10, Grsf1, Gsta4, Gstz1, Gtf2a2, Gtf3a, Gsr,
H1f8, H2ac1, H2ac20, H3c4, H4c4, H4c6, Hdac1, Hdgf, Hdgfl1, HIST2H4A, Hmox2, Hook2, Hoxc10, Hpse, Hsd17b2, Hsd17b6, Idh3b, Il17ra, Ilf2, Impdh2, Irag2, Isy1, Itfg2, Josd2, Kat5,
Kcns1, Klf6, Klhdc4, Laptm5, Lbh, Lcn2, Leprot, Lgals9, Lman2, Ly6e, Maged1, Mageh1, Magoh, Map3k7, Med10, Med11, Mrpl42, Mrpl51, Mrpl55, Mrps11, Mrps12, Mrps35, Msi2, Psap, Mtif3,
Myl10, Naa40, Naca, Ndc1, Ndrg2, Ndufa1, Ndufa2, Ndufb4, Ndufs3, Ndufv3, Ninj1, Npm1, Npm3, Nudcd3, Orai3, Os9, Otud5, Pa2g4, Paics, Pals2, Patl1, Pdia3, Pfdn5, Phf5a, Phyhip,
Pif1, Pin4, Pmpcb, Pnn, Pnpla7, Ppp4c, Prh1, Prkcsh, Prph, Psma5, Psmb10, Psmb8, Psmd1, Ptbp1, Pygm, R3hdm4, Ralgds, Ranbp9, Rassf1, Rassf7, Rbm17, Rcc1, Rcc2, Reep2, Rexo2,
Rin2, Ripor1, Rit1, Rp9, Rpa1, Rpl19, Rpl22, Rpl26, Rpl28, Rpl29, Rpl3, Rpl34, Rpl39, Rpl5, Rpl7, Rpl8, Rplp0, Rplp2, Rps26, Rps6, Rps8, Rpsa, Rrp1, Rsl24d1, Rsrp1,
Rwdd2b, S100a10, S100a11, S100a13, S100a9, Sem1, Senp3, Sh2b2, Sharpin, Shc3, Slc22a1, Slc22a17, Slc25a1, Snrpd1, Acat2, Spr, Sprr3, Srrm2, Srsf5, Stat5a, Stk24, Sts, Stx4a, Stx5a, Sult1a1,
Sun2, Syde1, Sytl4, Szt2, Tbc1d22b, Tceal9, Tcirg1, Tesk1, Tle5, Tmed4, Tmem14c, Tmem39b, Tmem68, Tmsb10, Tnfsf13, Tor1a, Lcp1, Tpcn2, Tpra1, Tpt1, Tsnaxip1, Ttc39b, Ttyh3, Tuba1b, Tuba1c,
Tubb2a, Tyrobp, U2af1, Ubc, Ubp1, Ubxn8, Uchl3, Unc13d, Uqcrb, Vamp8, Vav1, Vdac3, Vrk3, Wdr24, Zc3h11a, Zcchc7, Zranb2

Gene list: TCF3 KO MOUSE GSE26788 CREEDSID GENE 1544
Study: GSE26788
